# NBTGR

Organism: Homo sapiens
Source: Harmonizome dataset DeepCoverMOA Drug Mechanisms of Action
Set type: drug perturbation
Association: gene-small molecule associations by differential expression of gene following small molecule perturbation
Measurement: protein expression by mass spectrometry

High expression (100):
SMC1B ZNF175 RRAS PIP GGT2P TMEM64 MYL11 CREBZF NR1D2 COL6A3 TM7SF3 CIPC S100A2 ANKRD10 ZNF354B ATG10 XIRP1 RBPJL SOCS2 ZNF669 KMT5B SLC45A4 DESI2 TMEM175 ETS2
RPL31 ZNRD2 ZNF160 POMT1 ANKRD12 HINT2 ZNF628 CCDC150 ZNF791 DEPDC7 SYN1 MEX3D SLCO4A1 CGRRF1 ZNF3 TADA2A MAFK CDIN1 DCLRE1B SCLT1 ZNF219 ZDHHC9 GLMP PCLO CTNND2
DEAF1 PWWP2B ARID5B TAF1A TNS2 ENO1 PLEKHO2 SOX7 ZMYM6 TRIM68 CYBRD1 KIAA0586 CCDC14 USPL1 TMEM102 RTN1 FBXL17 CASP9 PLEKHH2 TEN1 SPRED1 ZFPM1 FGFR1OP2 EHF SEMG1
GLRX ZDHHC23 MAZ STARD4 UBXN2B ZNF724 ZBTB4 SPHK2 SPOPL TMEM248 RMI2 LAMA1 ENTR1 USP19 SHC4 GPATCH4 CRY2 MAGEA2 ABCA7 MTHFD2L ZNF483 IQCE PCNX3 CBARP ERVMER34-1

Low expression (100):
- GXYLT1 (glucoside xylosyltransferase 1)
- RFNG (RFNG O-fucosylpeptide 3-beta-N-acetylglucosaminyltransferase)
- MGLL (monoglyceride lipase)
- VCPKMT (valosin containing protein lysine methyltransferase)
- MYH13 (myosin heavy chain 13)
- KLHL9 (kelch like family member 9)
- KIAA1210 (KIAA1210)
- DNLZ (DNL-type zinc finger)
- FN1 (fibronectin 1)
- F13A1 (coagulation factor XIII A chain)
- ALG10B (ALG10 alpha-1,2-glucosyltransferase B)
- MYH7B (myosin heavy chain 7B)
- MR1 (major histocompatibility complex, class I-related)
- ERMARD (ER membrane associated RNA degradation)
- ACTBL2 (actin beta like 2)
- YAE1 (YAE1 maturation factor of ABCE1)
- ELFN1 (extracellular leucine rich repeat and fibronectin type III domain containing 1)
- ZNF37A (zinc finger protein 37A)
- KLHL29 (kelch like family member 29)
- TRIM9 (tripartite motif containing 9)
- CYP1A1 (cytochrome P450 family 1 subfamily A member 1)
- PEDS1 (plasmanylethanolamine desaturase 1)
- FBLIM1 (filamin binding LIM protein 1)
- LAMA3 (laminin subunit alpha 3)
- DUSP22 (dual specificity phosphatase 22)
- HGFAC (HGF activator)
- BCL3 (BCL3 transcription coactivator)
- ALDOA (aldolase, fructose-bisphosphate A)
- EVL (Enah/Vasp-like)
- ITPRIPL2 (ITPRIP like 2)
- SLC2A13 (solute carrier family 2 member 13)
- KRT8 (keratin 8)
- DHRS2 (dehydrogenase/reductase 2)
- KIF3C (kinesin family member 3C)
- GJC1 (gap junction protein gamma 1)
- CTSL (cathepsin L)
- ITGB1 (integrin subunit beta 1)
- B4GALNT1 (beta-1,4-N-acetyl-galactosaminyltransferase 1)
- ZNF548 (zinc finger protein 548)
- CYBA (cytochrome b-245 alpha chain)
- DTD2 (D-aminoacyl-tRNA deacylase 2)
- IL13RA1 (interleukin 13 receptor subunit alpha 1)
- C18orf32 (chromosome 18 open reading frame 32)
- OPTN (optineurin)
- ZNF205 (zinc finger protein 205)
- MEF2A (myocyte enhancer factor 2A)
- SELENOK (selenoprotein K)
- PLXNB1 (plexin B1)
- CHRD (chordin)
- H1-2 (H1.2 linker histone, cluster member)
- CCP110 (centriolar coiled-coil protein 110)
- TMEM179B (transmembrane protein 179B)
- TMBIM6 (transmembrane BAX inhibitor motif containing 6)
- DISP1 (dispatched RND transporter family member 1)
- BTN2A1 (butyrophilin subfamily 2 member A1)
- MSRB2 (methionine sulfoxide reductase B2)
- GIN1 (gypsy retrotransposon integrase 1)
- DDIT4 (DNA damage inducible transcript 4)
- ZNF224 (zinc finger protein 224)
- TMCC1 (transmembrane and coiled-coil domain family 1)
- JUN (Jun proto-oncogene, AP-1 transcription factor subunit)
- AGPAT4 (1-acylglycerol-3-phosphate O-acyltransferase 4)
- METAP2 (methionyl aminopeptidase 2)
- MBNL2 (muscleblind like splicing regulator 2)
- UPP1 (uridine phosphorylase 1)
- GRAMD4 (GRAM domain containing 4)
- KLF4 (KLF transcription factor 4)
- FAM185A (family with sequence similarity 185 member A)
- MRNIP (MRN complex interacting protein)
- H1-0 (H1.0 linker histone)
- NIPA1 (NIPA magnesium transporter 1)
- CYP4F11 (cytochrome P450 family 4 subfamily F member 11)
- P2RX4 (purinergic receptor P2X 4)
- FUBP1 (far upstream element binding protein 1)
- EPC1 (enhancer of polycomb 1)
- COQ4 (coenzyme Q4)
- LSM6 (LSM6 homolog, U6 small nuclear RNA and mRNA degradation associated)
- UQCRB (ubiquinol-cytochrome c reductase binding protein)
- FAM241A (family with sequence similarity 241 member A)
- REV3L (REV3 like, DNA directed polymerase zeta catalytic subunit)
- RGL3 (ral guanine nucleotide dissociation stimulator like 3)
- CDC14A (cell division cycle 14A)
- FLNB (filamin B)
- JARID2 (jumonji and AT-rich interaction domain containing 2)
- SLC25A52 (solute carrier family 25 member 52)
- N4BP2L2 (NEDD4 binding protein 2 like 2)
- TNFAIP1 (TNF alpha induced protein 1)
- MECR (mitochondrial trans-2-enoyl-CoA reductase)
- CYP2U1 (cytochrome P450 family 2 subfamily U member 1)
- KDELR2 (KDEL endoplasmic reticulum protein retention receptor 2)
- TMEM222 (transmembrane protein 222)
- PNPO (pyridoxamine 5'-phosphate oxidase)
- KCNAB2 (potassium voltage-gated channel subfamily A regulatory beta subunit 2)
- PGRMC2 (progesterone receptor membrane component 2)
- CBX7 (chromobox 7)
- REPS2 (RALBP1 associated Eps domain containing 2)
- IKBKG (inhibitor of nuclear factor kappa B kinase regulatory subunit gamma)
- PRG4 (proteoglycan 4)
- S100A3 (S100 calcium binding protein A3)
- CD58 (CD58 molecule)

Link: https://pubchem.ncbi.nlm.nih.gov/compound/96048
